Set: EPHB3
Organism: Homo sapiens
Source: Harmonizome dataset LINCS L1000 CMAP CRISPR Knockout Consensus Signatures
Set type: gene perturbation
Association: gene-gene associations by differential expression of gene A following perturbation of gene B
Measurement: gene expression by L1000 assay
EPH receptor B3. Ephrin receptors and their ligands, the ephrins, mediate numerous developmental processes, particularly in the nervous system. Based on their structures and sequence relationships, ephrins are divided into the ephrin-A (EFNA) class, which are anchored to the membrane by a glycosylphosphatidylinositol linkage, and the ephrin-B (EFNB) class, which are transmembrane proteins. The Eph family of receptors are divided into two groups based on the similarity of their extracellular domain sequences and their affinities for binding ephrin-A and ephrin-B ligands. Ephrin receptors make up the largest subgroup of the receptor tyrosine kinase (RTK) family. This gene encodes a receptor for ephrin-B family members. [provided by RefSeq, Mar 2010] (NCBI Entrez Gene Database, 2049)
Link: https://ncbi.nlm.nih.gov/gene/2049

Increased expression (249):
S100P, MAGEA3, SLPI, HSPA1A, CEACAM6, DHRS2, TM4SF1, AGR2, RIN2, LIMCH1, LCN2, UPK1B, PSCA, KRT13, AKR1C2, C3, CCN2, TFPI2, CPE, NTRK2, SORL1, ID1, AKR1C3, FGFR3, MAGEA12,
SYNM, TNS3, IL6ST, TACSTD2, GRIA2, SRGN, ALDH3A1, GNG11, MICAL2, SGCE, MMP7, GIMAP6, TBC1D31, STK10, MGP, MARCKS, HOPX, JAG1, PTPRN2, MSMB, SNAP25, TCIM, CSTA, AKR1C1, COL1A2,
RGS1, PLCB1, LAPTM4B, CRISP3, LRRC17, MECOM, PERP, ZFPM2, EGFL6, SERPINB5, AQP3, HEY1, RFX5, CSGALNACT1, ARHGEF3, ATP2A2, AMIGO2, BHLHE41, CXCL8, HHEX, MTUS1, SPOCK2, ARNT2, SOBP, TCN1,
CADM1, ABCC1, PDE10A, DOCK9, BTBD3, MAP7, HSPB8, TSPAN8, ASCL1, KYNU, APBA2, LPAR6, ALOX5, MSLN, GASK1B, MGAM, CACNA2D2, PLLP, NPTX2, KRT19, TSPYL5, KRT7, GPX2, AOPEP, COMMD3,
CFB, IL1R1, DDX42, CLEC2B, NEBL, FAM107A, SIK1, ROBO1, EMP1, KLF5, PSMF1, SLC2A5, CSRP3, HSPA8, SLC14A1, MAST4, IRS1, MEIS2, NRCAM, S100A2, ID3, MTCL1, EFHC1, PCSK1, AKR1B10,
MEIS1, KCNK3, ALDH1A1, ZIC1, HLA-DMB, THBD, PSD3, SERPINE2, WIPI1, DKK3, NEDD9, DCHS1, TSPAN7, COPS7A, MB, TCIRG1, SPARCL1, FZD6, NCAM1, RHOBTB3, MAP1B, ATP1A2, STON1, CLGN, MYH11,
COL2A1, SEC14L1, MET, SMARCA2, CLEC7A, PHKA1, TMEM230, GPM6A, PLBD1, PTPRM, FLRT3, AHR, S100A8, FOSB, PIGB, CD302, KRT17, EDIL3, SCD5, KMT5B, GSDMB, FBXO21, TMEM100, DNAJA3, CCL2,
MAF, LYZ, TGFB2, PDLIM3, CLDN1, MAL, NBPF10, GPRC5A, TPPP3, EPHA3, VAMP8, ABLIM1, TBC1D8, LYPD1, GNAS, MKKS, CHGB, SIM2, NNMT, IFI44, C3AR1, BICC1, ABAT, SLC30A1, ADD3,
SLC38A2, QPCT, NRIP1, SQLE, COL15A1, SCARB2, GPM6B, HMGA2, ANOS1, DPYSL3, ASXL2, CXCL5, WLS, PRAME, MGST2, MAGEA1, HACD3, PANK2, GJA1, MID1, SERPINA3, MAP3K5, UCP2, F5, LUM,
SLC7A7, TACC2, ST18, KLK11, PIK3CD, SCGB1A1, CP, KRT15, HSPA6, TMPRSS4, NCALD, SORBS2, SNAI2, IGFBP5, RNF34, ANXA10, ANKRD46, LAMC1, CA10, PDE4D, RGS16, DYNLT3, DDX10, CRNN

Decreased expression (250):
LSM5, IFITM1, RPL36, BSG, XIC, IFITM2, SLC16A1, HEATR1, SCGB2A2, DNTT, ADM, SELENBP1, GSTT1, ENPP2, IFITM3, LSM7, GAL, MCOLN1, HMG20B, SRC, SLC5A6, NES, RTN2, CA2, KLF10,
H2AC25, MMP3, E2F2, CXCL12, PHLDA2, TMEM131L, SLC6A8, PLIN3, GPX4, CLEC11A, DMTF1, THOC7, EEF1A2, KLK5, CRABP1, CDKN1B, TMSB15A, UFM1, LEFTY1, ATP5F1D, PPBP, MELK, SCGB1D2, VEGFA, MBOAT7,
ESD, MT1HL1, RPS17, TAGLN2, THOP1, HNRNPL, MT1E, CRABP2, TUBB2A, IMPA2, PRSS8, MPP1, PIGR, POLR2L, RUBCNL, PTGER3, IMPDH2, SELENOP, FGF9, RPS5, YWHAE, MT1H, AK4, OSBPL8, CLCA1,
EPHB3, L1TD1, CRYBG1, F2R, ZFP36L2, TMEM158, PCK1, MME, UBE2S, GLB1L2, MT1G, HILPDA, CA14, TSC22D2, PRDX2, HPRT1, TTC39A, LMNB2, ACTB, TLK2, PBX3, FKBP11, HMGB2, TST, EFHD1,
FASN, VTCN1, POLR1D, C14orf132, PPP1R1A, KCNQ2, JADE3, GLS, CD3E, H1-0, CD36, AP3S1, VDAC1, BSPRY, LGALS1, SPINK2, HLA-DQA1, MCUB, RNPS1, LITAF, CDC42EP1, REG3A, R3HDM4, ARMCX1, GRB7,
HLA-F-AS1, RBM3, PMEL, AKR7A3, MRPL23, PRR7, TGIF1, DHRS11, CDT1, QRSL1, NDUFS7, SLC26A3, MUC2, PPDPF, SPON2, PLEKHJ1, GNLY, REX1BD, IL6R, FXYD2, UQCR11, MRPL57, PPP2R3A, RNH1, TCF7L2,
ENO1, AQP9, FMO5, ATP8B1, PF4, CDSN, ILK, UGT2B15, POLR2F, RFC2, PADI2, SERPINF1, PROM1, TRIP6, ATP13A3, MZB1, CDCA4, SHC1, CEP170B, LSR, UBB, AREG, HBD, TRIP10, F12,
CASP7, CLDN3, ADH1C, IL2RG, APRT, MS4A1, FPGS, EIF5A, THY1, SLC25A1, EEF2, RCAN1, MIPEP, NDN, OXA1L, MYDGF, SLC29A1, JUND, IGLL1, CD209, MFGE8, SIVA1, ALDH7A1, YWHAH, PDLIM7,
DNASE1L3, TRPM4, MS4A12, SUV39H1, CLDN8, USP12P1, IFIT3, NPIPB3, GET3, TM7SF2, PCLAF, LSM2, HSD11B2, PIN1, RAPGEF5, EPHB4, RBBP5, HSPA13, HMGB1, TCF3, ADA, PHACTR1, BCL7C, MAP2K2, BHMT2,
TNC, AKAP7, TCF7, FAM174C, PRKCQ, NT5C3A, OAZ1, API5, NOTCH1, ASMTL, PSTPIP2, CALR, SNRPD2, MKNK1, RFC3, FSCN1, SORBS3, PXDN, ACAA2, MTMR11, PAM16, GAMT, ZNF430, MYB, ZNF22
